Organism: Homo sapiens
Source: Harmonizome dataset NIBR DRUG-seq U2OS MoA Box Gene Expression Profiles
Set type: drug perturbation
Association: gene-drug perturbation associations by differential expression of gene following drug perturbation
Measurement: gene expression by RNA-seq

Increased expression (3):
- MYL6 (myosin light chain 6)
- ARHGAP24 (Rho GTPase activating protein 24)
- SERPINB6 (serpin family B member 6)

Decreased expression (22):
- TIMM17B (translocase of inner mitochondrial membrane 17B)
- CDPF1 (cysteine rich DPF motif domain containing 1)
- MZT2A (mitotic spindle organizing protein 2A)
- TAGLN2 (transgelin 2)
- EIF5AL1 (eukaryotic translation initiation factor 5A like 1)
- MZT2B (mitotic spindle organizing protein 2B)
- PLCG1 (phospholipase C gamma 1)
- UBTD1 (ubiquitin domain containing 1)
- SNRPB (small nuclear ribonucleoprotein polypeptides B and B1)
- TCF15 (transcription factor 15)
- POLR2E (RNA polymerase II, I and III subunit E)
- PRPF19 (pre-mRNA processing factor 19)
- DDIT4 (DNA damage inducible transcript 4)
- ASPSCR1 (ASPSCR1 tether for SLC2A4, UBX domain containing)
- PSMD3 (proteasome 26S subunit, non-ATPase 3)
- CLN6 (CLN6 transmembrane ER protein)
- MCRIP2 (MAPK regulated corepressor interacting protein 2)
- GAPDH (glyceraldehyde-3-phosphate dehydrogenase)
- NDUFAF8 (NADH:ubiquinone oxidoreductase complex assembly factor 8)
- TSC22D4 (TSC22 domain family member 4)
- IFRD2 (interferon related developmental regulator 2)
- LOC112694756 (uncharaterized LOC112694756)

Set: AE-90-RS19_10uM
Dose=10uM, Pasireotide, Somatostatin SRIF1B (sst5) inhibitor targeting SSTR3, SSTR5 (Novartis, 9941444)
Link: https://pubchem.ncbi.nlm.nih.gov/compound/9941444
